# tcf12_21972416_linnegflt3poscd127posly6dneg_bone_marrow_lof_mouse_gpl1261_gse27402

Organism: Mus musculus (genes given as human orthologs)
Source: Harmonizome dataset GEO Signatures of Differentially Expressed Genes for Transcription Factor Perturbations
Set type: transcription factor perturbation
Association: gene-transcription factor associations by differential expression of gene following perturbation of transcription factor
Measurement: gene expression by microarray

Increased expression (111):
FBXW2, THRAP3, RASSF9, PIGT, PTGER1, BRCA2, EXOSC10, SIRT5, PDIA5, PUS3, PIH1D2, SCN1A, RNASEH2B, MCPH1, KCNQ2, MED14, MTR, CDKL4, ADAMTS7, ALPK1, EPB41L2, MRC2, HEATR5B, MAP2K4, RECQL5,
USE1, CD22, TYSND1, ATIC, KMT5A, CRYBG1, SANBR, PRCP, ASCC2, ADAMTS9, USP34, VCAN, PAFAH1B1, AEN, VPS33B, EIF3I, PROB1, FOXRED1, YWHAZ, AHNAK2, SIN3A, MCF2, SKP2, ANXA2, RHOBTB2,
BMAL2, ITFG1, TRMT6, UGP2, SLC25A5, PRXL2A, ARHGAP17, IER2, WNT2B, PGRMC2, GPR146, FAM170B, SDCCAG8, OXT, MRPL48, RYR3, ALG6, KHDRBS1, CLSPN, TTC14, THG1L, VCF1, MBLAC1, SOD2, ATP2C1,
FAM149A, PRKCD, RASL11B, HADHB, MFN2, PTCD3, E2F6, PRR14, CS, BEND7, ZSWIM2, STAT5B, EIF4EBP2, NOL10, MAP3K21, SH2D3C, GABRP, ABHD12, JAM2, HTRA2, CFAP144P1, DRAM1, C8B, NGFR, ETV1,
IMMP2L, MCOLN1, THAP4, GSTP1, MAGOHB, VAMP8, TBL1XR1, MICU2, SFMBT1, TRIM23, THY1

Decreased expression (158):
MPDZ, ESRRB, RPL35, BSPRY, SLC6A14, SMIM7, KLRC1, SLC13A1, NSD3, ERICH2, CCDC39, TMEM139, MIGA2, PDE4B, DNAJC13, ELK3, MAP6, ARHGAP8, PPP1R15B, IL17RC, SLC25A36, PAK5, CHST9, ENO1, SLC5A2,
SP8, RILPL2, KCNA7, AP1G1, PRSS2, KLHDC2, LIMCH1, HM13, ANAPC10, CDC73, PRPF40B, NFAT5, PPP3CA, PSAPL1, MAP2K7, MAP1A, RGS9BP, SYNE1, MPZL2, ZBTB20, LINGO1, IGF2BP3, ZFR, EXOC6, HMG20A,
LAMTOR2, SETD1A, AK5, ATAD2, ZBTB4, YTHDC1, RGN, TET2, TMEM179B, NEXMIF, LAMB3, NEUROD2, CLDN7, PTPN13, CERS3, MBNL2, CDK19, EDA, APOL6, TM7SF3, RAB29, PAQR6, AFF4, MRPL33, TCF12,
ERO1B, RCOR3, MTSS1, LAMB1, TSPAN8, ELAVL3, RASGRF1, SPATA6, CIDEB, LETMD1, CYP4V2, GJC1, MYLK2, GTPBP1, SULT6B1, CATSPER1, JMJD4, ZNRF1, P2RY13, ATOH1, SAMD12, EPHX3, MANEAL, CAT, SCN9A,
ALB, AMMECR1L, CENPE, WDR43, RTP4, CDCA2, SALL1, ACE2, GABRA1, ZNF595, RBM20, MTMR4, GFPT1, MED31, NONO, BRAP, GRIP1, SNX19, YPEL1, ALOX15, KLHL28, MANBAL, PHB2, PTGS1, GALNT2,
ARL6IP4, SAP18, IL20RB, SON, NSD2, CRKL, NCEH1, SCUBE1, C1QL3, TOM1, SLN, ABCB10, NDOR1, ELAC2, POLR3H, TBCB, C12orf57, CHN2, CACNA2D2, BCL2L13, IL11RA, ALDOA, KLRB1, NME1, UQCR10,
POLR3D, CD83, ENOX1, TMBIM1, PKD1, GABRR1, ABLIM2, BCKDHB

Study: GSE27402
Link: http://www.ncbi.nlm.nih.gov/geo/query/acc.cgi?acc=GSE27402
